Organism: Rattus norvegicus
Source: Enrichr library TG GATES 2020
Set type: genes differentially expressed in rat or human cells and tissues after a compound
Resource: https://toxico.nibiohn.go.jp/english/

Genes (135):
- Abcg8 (ATP binding cassette subfamily G member 8)
- Ablim3 (actin binding LIM protein family, member 3)
- Ackr4 (atypical chemokine receptor 4)
- Acot2 (acyl-CoA thioesterase 2)
- Acot4 (acyl-CoA thioesterase 4)
- Acsm2 (acyl-CoA synthetase medium-chain family member 2)
- Adamts1 (ADAM metallopeptidase with thrombospondin type 1 motif, 1)
- Anapc16 (anaphase promoting complex subunit 16)
- Angptl4 (angiopoietin-like 4)
- Ankrd11 (ankyrin repeat domain 11)
- Ankrd44 (ankyrin repeat domain 44)
- Anks4b (ankyrin repeat and sterile alpha motif domain containing 4B)
- Aopep (aminopeptidase O)
- Arhgap24 (Rho GTPase activating protein 24)
- Tat (tyrosine aminotransferase)
- Axin2 (axin 2)
- Bbs2 (Bardet-Biedl syndrome 2)
- BCL2A1A
- Bmp4 (bone morphogenetic protein 4)
- Btg2 (BTG anti-proliferation factor 2)
- C11h21orf91 (similar to human chromosome 21 open reading frame 91)
- Ccn2 (cellular communication network factor 2)
- Cdc50b (cell division cycle 50 P4-ATPase accessory subunit B)
- Cebpd (CCAAT/enhancer binding protein delta)
- Cldn10 (claudin 10)
- Cpt1a (carnitine palmitoyltransferase 1A)
- Cpt2 (carnitine palmitoyltransferase 2)
- Crat (carnitine O-acetyltransferase)
- Cstpp1 (centriolar satellite-associated tubulin polyglutamylase complex regulator 1)
- Cyp26a1 (cytochrome P450, family 26, subfamily a, polypeptide 1)
- Cyp3a18 (cytochrome P450, family 3, subfamily a, polypeptide 18)
- Cyp4a1 (cytochrome P450, family 4, subfamily a, polypeptide 1)
- Cyp4a3 (cytochrome P450, family 4, subfamily a, polypeptide 3)
- Ddx60 (DEXD/H-box helicase 60)
- Dffa (DNA fragmentation factor subunit alpha)
- Dipk2a (divergent protein kinase domain 2A)
- Dixdc1 (DIX domain containing 1)
- Ech1 (enoyl-CoA hydratase 1)
- Eci1 (enoyl-CoA delta isomerase 1)
- Ehhadh (enoyl-CoA hydratase and 3-hydroxyacyl CoA dehydrogenase)
- Enc1 (ectodermal-neural cortex 1)
- Epn2 (epsin 2)
- Evi2b (ecotropic viral integration site 2B)
- Fgl2 (fibrinogen-like 2)
- Fnip1 (folliculin interacting protein 1)
- Gadd45b (growth arrest and DNA-damage-inducible, beta)
- Gck (glucokinase)
- Gpd2 (glycerol-3-phosphate dehydrogenase 2)
- Gpnmb (glycoprotein nmb)
- Gramd4 (GRAM domain containing 4)
- Gtf3c3 (general transcription factor IIIC subunit 3)
- Hdc (histidine decarboxylase)
- Hmgcr (3-hydroxy-3-methylglutaryl-CoA reductase)
- Hsdl2 (hydroxysteroid dehydrogenase like 2)
- Igfbp1 (insulin-like growth factor binding protein 1)
- Inhbe (inhibin subunit beta E)
- Insig1 (insulin induced gene 1)
- Irf2bp2 (interferon regulatory factor 2 binding protein 2)
- Irs2 (insulin receptor substrate 2)
- Irx1 (iroquois homeobox 1)
- Klf15 (KLF transcription factor 15)
- Klf2 (KLF transcription factor 2)
- Lancl1 (LanC like glutathione S-transferase 1)
- LOC102546784
- Lrrfip1 (LRR binding FLII interacting protein 1)
- Lysmd4 (LysM domain containing 4)
- Mab21l3 (mab-21 like 3)
- Marveld1 (MARVEL domain containing 1)
- Me1 (malic enzyme 1)
- Mfsd2a (MFSD2 lysolipid transporter A, lysophospholipid)
- Mid1ip1 (MID1 interacting protein 1)
- Myc (MYC proto-oncogene, bHLH transcription factor)
- Nampt (nicotinamide phosphoribosyltransferase)
- Nbn (nibrin)
- Nceh1 (neutral cholesterol ester hydrolase 1)
- Nfe2 (nuclear factor, erythroid 2)
- Nim1k (NIM1 serine/threonine protein kinase)
- Noct (nocturnin)
- Otud1 (OTU deubiquitinase 1)
- Palm2akap2 (PALM2 and AKAP2 fusion)
- Palmd (palmdelphin)
- Pank1 (pantothenate kinase 1)
- Pank2 (pantothenate kinase 2)
- Paqr9 (progestin and adipoQ receptor family member 9)
- Pdk4 (pyruvate dehydrogenase kinase 4)
- Pdp2 (pyruvate dehydrogenase phosphatase catalytic subunit 2)
- Pex11a (peroxisomal biogenesis factor 11 alpha)
- Plin2 (perilipin 2)
- Polr1f (RNA polymerase I subunit F)
- Ppcs (phosphopantothenoylcysteine synthetase)
- Ppm1k (protein phosphatase, Mg2+/Mn2+ dependent, 1K)
- Ppp2r2d (protein phosphatase 2, regulatory subunit B, delta)
- Pptc7 (protein phosphatase targeting COQ7)
- Prkab1 (protein kinase AMP-activated non-catalytic subunit beta 1)
- Prtg (protogenin)
- Ptrh1 (peptidyl-tRNA hydrolase 1 homolog)
- Rab30 (RAB30, member RAS oncogene family)
- Rapgef4 (Rap guanine nucleotide exchange factor 4)
- Raph1 (Ras association (RalGDS/AF-6) and pleckstrin homology domains 1)
- Rnd3 (Rho family GTPase 3)
- Rpp25 (ribonuclease P/MRP subunit p25)
- RT1-CE16 (RT1 class I, locus CE16)
- S1pr1 (sphingosine-1-phosphate receptor 1)
- Sesn2 (sestrin 2)
- Sh3bp5 (SH3-domain binding protein 5)
- Siah2 (siah E3 ubiquitin protein ligase 2)
- Simc1 (SUMO-interacting motifs containing 1)
- Slbp (stem-loop histone mRNA binding protein)
- Slc10a2 (solute carrier family 10 member 2)
- Slc1a2 (solute carrier family 1 member 2)
- Slc22a5 (solute carrier family 22 member 5)
- Slc22a8 (solute carrier family 22 member 8)
- Slc25a33 (solute carrier family 25 member 33)
- Slc4a4 (solute carrier family 4 member 4)
- Sox17 (SRY-box transcription factor 17)
- Spice1 (spindle and centriole associated protein 1)
- Stk24 (serine/threonine kinase 24)
- Tbl1xr1 (TBL1X/Y related 1)
- Tent5a (terminal nucleotidyltransferase 5A)
- Tgfb3 (transforming growth factor, beta 3)
- Tgif1 (TGFB-induced factor homeobox 1)
- Thoc5 (THO complex subunit 5)
- Thrsp (thyroid hormone responsive)
- Tmem176a (transmembrane protein 176A)
- Tmem248 (transmembrane protein 248)
- Tom1l2 (target of myb1 like 2 membrane trafficking protein)
- Tor3a (torsin family 3, member A)
- Trib3 (tribbles pseudokinase 3)
- Trim24 (tripartite motif-containing 24)
- Trim25 (tripartite motif-containing 25)
- Tsc22d1 (TSC22 domain family, member 1)
- Tuba4a (tubulin, alpha 4A)
- Ubn1 (ubinuclein 1)
- Ugt2b (UDP glycosyltransferase 2 family, polypeptide B)
- Vcl (vinculin)

Gene set: 3hr benzbromarone
